Organism: Homo sapiens
Source: Enrichr library RummaGEO DrugPerturbations 2025
Set type: genes differentially expressed after treatment with a drug or compound
Resource: https://rummageo.com/

Up-regulated or higher (1292):
TEDC1 BBX BCLAF1 BNIP3L SP100 ASTL FAM120AOS SESN3 STMN1 PCNP CACNA2D1 CHMP4C BMP1 AP3M2 ENC1 HMGB2 LMTK3 PLEKHB2 NELFB ADGRB2 PCSK7 MZT1 COMMD9 MSN FUBP3
ZFYVE1 JMJD1C BAG3 NEXMIF GTF2F1 GHR SPANXN3 TIMELESS SPTBN1 WBP1 YBX1 NCSTN DTX4 FAT4 UBXN1 GPX3 CAMTA2 ANKRD1 ZNF444 VIM GLB1L2 MACROD1 MAP4 ZNF81 PLEKHG4B
WDR90 ZFPL1 SET PXDN ABITRAM KNDC1 KAT5 PALM2AKAP2 MRNIP TFG GOLGA2 ALAD CD63 PLCB3 AHNAK CPE PRRC2B EDIL3 ITGAV WBP1L THRAP3 IFT80 E2F7 USP20 SON
H2AJ PIK3IP1 NCKAP5L PDCD7 CIAO3 NUSAP1 NEURL3 ZNF608 DCAF11 SART1 SGPL1 MAP4K2 CROCC FLRT2 HJURP FBXW2 ERCC6L VPS36 PPIP5K1 EED RNASEH2C ESYT1 FHIP2A CDH8 MVK
MICU1 ARHGAP33 OSBPL7 SNAPC4 RAB1B MYL6B MARCKS RAG1 PRDM10 CLU CRIPT PCDHB11 CCDC80 SH3PXD2A RNPC3 ZNF79 COX8A RALGPS1 PIK3R2 ENPP5 RHOD PCDH20 UNC119B SDSL TSC2
HCN2 CALM3 SCAF1 ARSJ DCAF5 NCAPG2 FBXO5 CIP2A DYSF GRIPAP1 ZNF713 CERCAM PKD1L1 H2AC6 CD44 ZBTB43 CDH13 PCDHB12 ATP6V0D1 TPT1 NGRN RNASEL MORN1 PLEKHB1 TUBA1A
CARD19 WFIKKN1 ZNF525 ABCA7 USP33 LRCH4 GVQW3 TECPR1 C2orf68 KCND2 RPS6KB2 APP MYO1E RABGAP1 RIPOR1 KANSL1 RB1 LGALS3 PHF13 PBX3 DYNC1LI2 TP53BP1 FBXW5 SELENON ZNF112
TCAF1 MN1 CAPN7 EPCIP TNS3 WDR6 SH3YL1 NUP214 EGFR PSRC1 FBXW8 CDKN2B STOML1 TTBK1 GTF3C4 CNPY4 KLF5 EEF1G C14orf132 E2F8 PCDHA3 BBLN NLRP4 BAIAP2L2 HERC4
EXOC3 UBE3C OXER1 RNF215 DNMBP LMNB2 RPRD2 RNF31 THAP8 TSC22D4 HDAC9 SLC25A44 RBM42 LEPROT MAP7D1 LRRC27 FNBP1L GIGYF1 ZNF512 SSPN DRC11 TBC1D10A EXOSC2 NEU3 MATN2
ZKSCAN4 PSMB7 LYPD1 SUN1 PTPN6 PPP1CA PM20D1 PPP2R5C CASP2 SUMF1 ZYX VWA8 CASTOR2 ITPKB COL5A1 NUDT16L1 H2AC19 PPFIA1 EHD1 CENPT TUG1 NPNT CDC20 RBM15 UCK1
CCDC90B ERAP2 ARHGEF16 MKI67 RNF208 GIT2 DPF2 CRKL RUFY1 LMNTD2 TTC9 MIGA2 ZNF502 TOX4 ARMC10 RNF121 PNMA8A RAET1E EVI5L ABHD2 MBD6 PRR12 TK2 RNASEH2B MEAK7
SLC67A1 TJP2 MYH9 BICRA RELA FAM53C KDM5B SMPD1 GRB10 SNRNP70 MAN2A2 TPM2 TXN2 SLC12A6 ZSCAN12 SLX4 CNBP LMF2 BCL11B TENT5B PPP6C CTNND1 PWWP3B DMRT2 SOX2
TYK2 GABRA3 HECTD3 PLXNB2 LRCH2 GPM6A RAB43 DGKA ZBTB34 DSEL FAXDC2 FAM168A BRD1 SUOX ZNF780B ZBTB3 PCF11 GPALPP1 H4C15 OS9 DAB2IP CFAP410 USF1 CYP4X1 DZIP3
GPNMB SERPINI1 MAP2K7 SFPQ PAX6 PLA2G6 PARP6 DYRK1A NUP210 SURF1 ANO10 TCF19 TAF1C NALCN PPP1R26 MLLT11 MAP3K6 COL4A4 MORC3 MLXIP NPIPA2 ABL1 CXCR4 FBLN2 SPG7
IFFO1 PLEKHA5 TSC22D1 TTC33 ZNF212 CCDC93 IGFBP5 TES SBF1 CGREF1 ACAD11 ANXA2 SETD4 IGHMBP2 NSMF PLEKHG4 INVS YAP1 CNOT12 H1-2 XYLT1 ALPK1 COG6 AP1B1 PNKD
ZNF197 CSNK1E ARRDC3 PCDHGA11 SH3GLB2 ZNF738 ALCAM TRIM15 CPNE5 ADGRG6 MARK2 RABL6 EPHB1 PHF19 SF1 PPP6R2 LENG1 THOC5 RHBDL1 CARD11 GNAI2 TMEM203 AP2M1 PFKL REV3L
TAF1 PRPF3 PLXNA2 LSR ZSCAN20 MMP12 ATG13 GSTT2 PCNX3 GRM5 MAOA CENPF ABHD8 GAS2 PDGFD TCF15 KDM2A DNM2 NEFL TMEM134 DDX39B COL5A3 KAT6B PDXK ACO2
UPF1 MTMR3 SENP8 SNX8 KBTBD7 UBXN11 EXT2 INAFM1 SLC44A2 LRP5 EMC10 ELOF1 WDR82 KIF18B ALG11 RBM4B ESD IGF1R MS4A4A NCOR2 BCHE SLITRK5 UBE3B USB1 ATP5PO
CAVIN1 SLFN5 CTSD DHCR24 THSD4 SLC71A2 IQGAP3 NDOR1 FGF12 H2AC11 ITM2B EZH1 WASF2 ULK1 SRPX2 ESAM DMRTA1 TP73 PBXIP1 LMBR1 SLC2A10 KCNAB2 PTTG1IP PCNX2 DSPP
TXNIP SYT10 METAP1 TBC1D9B PTCHD1 IL31RA FOXP2 CEP72 MMAB CTSO TELO2 CFAP70 H2BC21 RAPGEF1 CFAP43 NOTCH1 CDCA8 GLYR1 SLC48A1 GABRB1 CCNG2 SCLT1 NID1 DCAF15 NRG1
TRPA1 STRIP1 CBX5 DLG5 CRYBG1 RNASE9 GPRASP2 CD59 OGDHL ITGA3 GPANK1 CDAN1 MRPL50 DCBLD2 PSPC1 CYB561A3 OPTN BTBD10 ORC5 GPR107 SUFU STPG3 INPP5E MAP3K11 KLHL31
PROS1 MIDN PNKP NSD2 GZMB STAT6 SIRT2 VPS52 PRKG2 TUBGCP6 H3C13 UEVLD USP19 POU3F2 WLS CHRM3 ZNF302 AGPAT3 SSNA1 XKR9 ACACB LOX HNRNPUL2 IP6K2 CNKSR3
INTS1 HCFC2 AMDHD2 ANXA1 FIBP MOGAT2 ACSS3 PIK3R3 SPTAN1 PIEZO1 CFH ARMCX4 L1CAM CLCN7 NOXA1 OGT MADD CDK5RAP2 ANKLE2 TUBB SREK1 ACAA1 ZNF524 FCHSD1 ZKSCAN1
TCEAL9 PAN3 QNG1 UBAC1 ANLN ZCCHC3 KIFC1 METAP2 RAB44 DNAI4 BAG6 BRCA2 PRKD2 VPS26C CKAP2 ABCD4 POLR2J3 SUPT20H NNT RFPL4A TBC1D17 ADD2 ZBTB45 LDB2 NIT1
CAV1 VPS41 MCOLN1 SLC16A8 USP4 RTN3 GPR108 RBM4 HTATIP2 TAF7 H2BC12 TRAPPC14 IL17RC PTGES2 CYB5R3 SLIT2 GOLGA1 HMGN5 ATL3 GSTT2B ZNF436 SPATA6 SFTPA2 MOXD1 RADX
DHDDS NIT2 UCP2 ATG2A GPR137 WDTC1 DPYD EXOSC8 MICALL2 ASH1L KHDC4 HMCN1 PDPK1 SF3A2 GLE1 REELD1 POMP LRRK1 MINK1 LRSAM1 TMEM40 UNC45A LPL POLGARF ZNF594
OGA CALCOCO1 RBM33 PRC1 C5 HBP1 TNRC18 SIPA1 HRC STK38 WIZ TENM3 CCDC34 RSBN1L GRN HDAC6 TM4SF1 RXRA EPHB6 ATP2C1 GALNS RBM5 CDPF1 C1orf35 PACS1
PICK1 SMARCC2 CIC NEK11 PURB ACIN1 ZNF836 KIF4A MAN1B1 COL4A2 CEP97 MAPK8IP3 TRAF6 RAB14 KRT80 PNISR MIS18A SPOUT1 HTR2C BST2 TMEM45A ZXDA MAGI1 TSC22D3 PER3
CREBZF OR10AD1 BEAN1 NFATC4 ACTN4 LIPH SEMA4B NBPF1 KRT7 ANKFN1 CDH24 ZNF579 LAD1 NFIB SDK1 ARSA CAPN1 BLOC1S2 EPB41L2 RAB40AL H2BC4 H2BC11 ZBTB38 MAGEH1 MICB
FZR1 CNTRL CHD8 RAB5B KANK2 PSG9 ZNF462 NUCB1 STK4 ADPRH PCDHA4 ZNF467 CRTC3 H1-0 TRANK1 AJM1 ZFC3H1 DIAPH3 PIGG ASB6 RNF103-CHMP3 ZMAT1 PGM2L1 MFGE8 PDCD10
RBM12B FAM111A H2AX SUMO2 RNF185 ARHGEF7 EPC1 KBTBD6 CEP57 TNIK NR2F2 KDM4B CORO1B PRKAB2 APLP1 MTG1 SYT12 PLCB1 CD109 SNX1 ZSCAN26 ZNF69 MT1X PARP14 NDUFB5
PIK3R4 SVEP1 DMTN ANXA2R PTPRK CHFR SDC2 RBMS2 PKD1 PHF2 LRRN1 GCAT CSTPP1 MEN1 TBC1D13 ATP6V1B2 CUL7 VIPAS39 C2CD5 TTF1 CCDC187 MOV10 MED16 RAD23B ITGA1
EDC4 KDM3A IFIH1 TMSB4X CAPN6 ZNF141 SARNP TFAP2A KMT2B HPS1 BMP3 TNPO2 OR2B6 SRGAP2 NIPAL3 ARAP1 TSGA10 CIZ1 ARHGAP40 C9orf78 ARHGEF17 KDELR2 CTDSP2 SAMD9 NDUFV1
TEX54 CHAD PMEPA1 CCNL2 FANCC KCTD21 EPN1 UBC NHLRC3 LRRC3B PGR XAB2 ZSWIM8 TSR2 GDF11 SFXN3 ZNF816-ZNF321P PCDH10 ELFN2 DNAJB6 ASCC2 BCL9L PCDH18 LGR5 NTF3
KRT8 SOX3 PCDHB4 NRBP1 PPP1R14B PSMC3 COL5A2 AP2A1 ZNF746 FANCF TRPC6 TOR4A DSCAM CCDC197 TADA3 ZC3H13 ICA1 DNER SF3B2 ARHGEF2 SPTB OSBP CRYZL1 KDM3B CDO1
GSN DPEP1 AP1S1 ZMYM3 CDKN2C MSMO1 CCNK NR3C2 TGOLN2 TPPP RAB3GAP2 FTH1 SNX7 VAMP3 TMEM273 AMH UPF3B KRT17 KLHL28 SNX15 SKI DPP3 ZNF862 AIF1L CHKB
MAL2 SSRP1 ZNF777 MEGF6 ANK1 DCDC1 SLC2A11 C6orf62 DDR2 ANO8 CAPN10 MPZL3 PRKCSH CIB1 BDNF ZC3H10 JRKL IER5 SPATA17 SVIP SRRD FNBP1 PLXNB3 DNAJC13 SMTN
PATZ1 DOCK1 SZT2 SUCLA2 RELN AGRN INCENP KMT2E HPS4 FRMD8 DMKN TOR1B TRIM56 LMNA PGAP1 ZBTB17 CHD9 MYLK MED25 RANBP10 TBCC DIRAS2 CD200 FAN1 DPH7
CENATAC METRN NIN SNAPC2 BIRC3 CNTN1 KHSRP MAP6 CLSTN1 ATXN1L REXO4 ZBED5 FBXO8 CCDC33 ABCA3 TEF MED12 GALNT5 PCDHA2 DDX17 FAM120A ATXN7L3B PNMA2 HSD17B10 RSPH3
FKTN ARMCX1 CKAP2L TLL1 CCDC186 PIR CWC15 NDUFS8 TMEM175 EBPL VGLL3 IQGAP1 GSPT2 SEC31B PIBF1 ZNF445 H3-7 EAPP COL3A1 COL4A5 DRP2 SPART DPY19L4 GUCY1A2 SLC5A3
ZNF205 CPSF7 ARHGAP45 RALGDS PTPRA ZNF778 ZNF518A TTC9C CSTB OAS3 FURIN MMP16 SOX11 MARCHF6 RTL10 FGF13 TFIP11 CELSR1 LMAN2 TUFT1 TMEM42 WEE1 CSTF3 KIF11 ZNF681
GATD3 HDAC3 MKNK2 SLF2 ZMYND19 SCYL1 TNMD ARMCX2 LANCL2 ZFP62 APBB3 SCN9A RIMBP3 CLMP OCIAD2 MROH1 PRDM2 CRK NADSYN1 VMA22 TPRN LINGO2 STEEP1 CDK19 GRK2
LAMB3 SURF6 PINK1 SHC1 LMOD1 PIAS4 ZNF780A ADD3 CSRP1 TNS2 SAFB TANK PABPC4 EIF4EBP2 VPS72 CCNE2 SUMF2 LTBP3 SLC16A7 SYK PYROXD2 HSD17B4 ZMYM2 PLP2 PAXBP1
RBM20 ZNF726 BMF USP51 GAK SLC35B3 NCAM1 STOM ANKRD52 ODF2 SUN2 GFRA2 ANK3 GPC6 DPYSL2 DUSP18 LMNB1 SPATS2L GANAB PRR16 TBC1D23 REEP3 P4HTM YEATS2 TBC1D2B
SRPK2 ZGRF1 PPP1R18 BICD2 GALC ESCO2 ACCS MTA2 CCDC183 EZH2 TOX3 LAMA4 JADE2 MANEAL MCTP2 BBS1 UBXN6 SETX MEGF9 RTN1 PLTP AMOTL1 TEAD1 PRKCA DGKZ
CC2D2A PPP2R5B SLC25A37 BBS12 UHRF1 NEIL1 H2BC5 CES3 SLX4IP CCNT2 TCF25 PCDHB2 SHTN1 MYL6 NACC2 NUMA1 TMEM245 SUGP2 ASPM AP3D1 RNF216 URM1 PLS3 GTF3C5 XRCC1
MC4R TEP1 C6orf47 VPS45 STK40 NUTM2B LIMK2 PBLD THAP12 ZNF253 H3C7 AKAP3 DGKQ H2BC18 JAK1 ARHGEF18 SLC44A5 NIBAN2 MACROD2 GTF2IRD2B UCMA GPR50 SETD1B FOXO1 MED22
STAT2 CCDC82 CCN3 AMPH RSRP1 RRAGC FZD6 ILDR2 SMIM44 KLF8 POLA2 PYGO2 DDI2 RHBDD3 BTBD7 MEGF8 SPANXN4 SDR16C5 SCN3B SREBF2 CDKN2A GART TRIM52 C21orf91 ZBTB26
SERPINH1 GPR173 BRD8 SCAMP4 DNAH5 SPARC MMS19 TMSB15B SWI5 RFPL4AL1 COL18A1 SAAL1 RCBTB1 DOP1A IKZF2 SLC24A1 PRRC2A FAM111B SMARCA4 DAGLB ABLIM1 TRIM44 PROC SETD7 TGFB1
MT2A CCDC54 MSL2 EHMT1 SEC16A CACNG8 PPP1R3E ANAPC2 RAD9A RORB ZNF367 PIKFYVE ULK3 ARHGAP1 PHF11 TUBB4B TSC1 BAZ2A IKZF4 ZNF365 FIGNL1 GBP2 TTLL10 YJEFN3 MPHOSPH8
SEMA3C GUCD1 ZNF804A GCA H2BC17 KLHL25 LTO1 ATP2B4 KIF2C NUCKS1 SPANXN1 CYTH2 ZDHHC12 LRRC7 LZTS1 HEATR5B VPS9D1 CD33 AKR1C1 CDCA5 ZDHHC8 TICRR BAHD1 PPP1R10 CDK9
BRD2 ARFGAP2 POFUT2 MUS81 EFHD2 RERE SLC39A13 ZER1 UBE2A MAPKAP1 NRP1 CFLAR AMY2B LOXL2 PAX7 SPIN2B CD86

Down-regulated or lower (169):
HLA-DOA, KCNG1, ZFP36L2, EIF4A1, HAUS7, STK24, SDK2, PRAME, PDK3, COL2A1, UBE2V1, APOO, TBC1D30, GJA3, ARL2, MAP3K15, EIF1AX, PROCR, RDH11, EIF1, MBTPS2, COASY, PMAIP1, RAI1, RHOB,
BAX, MMD, TM9SF3, MFAP3L, RAP2A, SHISA2, WDR77, RAB31, SERPINF1, KDSR, GTPBP4, MCCC2, PITPNC1, FZD10, IRAK1, NR4A2, HEXB, ZP3, PABIR2, PLK1, ACSS1, GJB2, TCF24, SEZ6L2, FOSB,
APCDD1, FOXRED2, HPRT1, ALKBH5, ATF3, EIF3C, RAB22A, LOC102724428, PRDX4, HMGA1, TNFAIP3, DKC1, CITED1, RDH10, ID2, USP14, SLC38A1, LONRF1, SPATA16, IGFBP3, TRIM65, SMOC1, IRS2, MAP7D2, KLHL15,
PEDS1, DHRS3, TMED2, MCC, MOCOS, FAM43A, GABARAPL1, HAND1, GGH, MFHAS1, MAGEC2, ELOVL2, EMB, VRK1, ZNF711, TFAP2C, STK26, NDRG1, TERF1, CA2, DDX27, CHMP1B, SIX2, IGF2BP1, RPN2,
FBLN1, SREBF1, TMX1, EPB41L1, PSAT1, VAPA, SOAT1, UBE2J1, INSIG1, EIF2S3, MPST, HS3ST3B1, NAT8, C1QBP, TAL1, ITPRIPL2, NPTX2, DDX10, GPC3, PLEKHA8, LINGO1, GJD3, PPP1CC, GNAS, LGALS3BP,
SCML2, NR4A1, TUSC3, NKD1, WT1, FOXC1, NPTX1, SH3KBP1, TENM1, NLGN2, CEBPG, ADAMTS1, FLNA, RPS6KA3, ULK2, ATIC, TNFRSF10B, GID8, LTBR, FOS, ANKRD30BL, CCNY, PDHA1, CASKIN1, AIFM1,
LPAR3, DHX33, NRAS, EN2, CA8, PEX5, RASL11A, RTCB, MTHFD2, RARA, TSPAN18, HOXB9, C8orf33, BCKDK, ST3GAL1, SLC8A1, CKAP4, C1orf21, CEBPD

Gene set: GSE245270 1 V 5 ISOPROTERENOL HUMAN
Study: GSE245270
